Anethole trithione_NCI-H661
Homo sapiens, Harmonizome dataset Tahoe Therapeutics Tahoe 100M Perturbation Atlas

Anethole trithione perturbation in NCI-H661 cell line (Tahoe Therapeutics)

Set type: drug perturbation
Association: gene-drug perturbation associations by differential expression of gene following drug perturbation
Measurement: gene expression by RNA-seq

Increased expression (100):
HDAC9, ANKRD12, SAMD4A, ADGRL2, PCLO, ZEB2, IMMP2L, SEMA3C, HNRNPC, WSB1, USP53, USP25, CDH6, SIPA1L3, AFF1, JMJD1C, RERE, RPS8, KMT2C, HMCN1, PARD3B, MAP4K4, RPS13, TENM3, TPT1,
DYRK1A, ZNF217, RPL5, APLP2, KDM3A, LPIN2, CAMKMT, TMSB10, POLR2A, FNDC3A, PHF21A, ACTN4, NR2F1, PLEKHA5, AKAP9, SREBF2, NCOA1, PUM1, RPS12, DDAH1, PDIA4, EVI5, RPL23, RPS21, KANK1,
SLIT2, MDK, OLA1, FAM177A1, EHMT1, HIBCH, TFRC, RPL19, AFAP1, CTNND1, RCOR1, UBR4, SON, CDYL, CADM2, SMYD3, SPTAN1, CTBP2, COL3A1, TRIM2, MYL12B, TNRC6B, COG5, B4GALT5, NSMCE2,
KIAA1328, PDGFC, HSPA5, SFTPA2, SEMA3A, SKI, ZFAND3, RIMKLB, ATF3, CNRIP1, SIK3, KIAA1958, EGLN3, GPC4, XPO6, RPL37, INTS6, RPL9, HIP1, CAPZB, CEP350, FUS, EPHA5, ARHGAP5, RPL3

Decreased expression (100):
COL5A2, PEG10, TOP2A, GPC3, HSP90AB1, HSP90AA1, CDH10, CTNNA3, ERBB4, RAI1, TSC22D2, HSPD1, PDE4D, MAP4, CCN2, SHROOM3, LAMC1, PCDH9, ARHGAP15, NRG1, EMP1, POTEF, GBE1, PPP1R12A, PFN1,
METAP2, ADGRV1, SLC44A5, CENPE, NPAS3, PDIA3, FN1, CDH19, NFKBIA, NTM, IQGAP1, CENPF, FST, PRR16, PTPN12, CKAP2, RTN4, SMURF2, MRPS30, ADGRL3, LRRC4C, PRTG, DIAPH3, HNRNPDL, SMC3,
ALDH1A1, RAB7A, HYOU1, FBXO17, ERO1A, YWHAE, MITF, BAZ2A, LDHA, PABPC1, TMEM123, PSIP1, BAZ1B, ADAM9, BMPR1A, TENM2, CFL2, MAPK9, IARS2, ID2, KDM5B, SEMA3E, FBL, DOCK5, ZNF292,
NLGN1, FAT1, LRBA, MKI67, PIAS1, SMARCC1, DYNC2H1, HCN1, DARS1, BCLAF1, ATP5F1B, PSMA6, NUSAP1, RBM25, TFG, ZMYND8, GSK3B, DENR, PRR11, LUZP2, DIPK1A, DPPA4, P4HB, CITED2, BLTP1
